Organism: Homo sapiens
Source: Harmonizome dataset LINCS L1000 CMAP CRISPR Knockout Consensus Signatures
Set type: gene perturbation
Association: gene-gene associations by differential expression of gene A following perturbation of gene B
Measurement: gene expression by L1000 assay

Increased expression (250):
DNAJA3, ADO, HMGCS1, TGFBI, IFI6, IFI44L, IFI27, ISG15, IFIT1, BST2, LGALS3BP, MX1, AKR1B10, IL32, JCHAIN, IFI44, TIMP1, RNF167, OSBPL10, TIMM22, ORC1, MSMO1, ODC1, CD40, HERC5,
EGR2, CLU, KYNU, CPS1, SPRED2, ARNT2, GPD1L, TMSB15A, TMEM45A, CD320, ACP3, PACSIN2, SPARCL1, PRDX2, BCHE, L1CAM, NIBAN1, IRS2, MLF2, GSTT1, ADAR, ABCC3, IFI30, IFI35, PON2,
NEFH, KMO, C1orf115, TSPAN8, TNIP1, ADGRG2, IFITM1, TAPBP, CDKN1A, PIK3CD, IFIT3, TCIM, ROBO1, REEP1, MAF, CHN1, NUDT9, MT1M, EIF2AK2, NVL, CSGALNACT1, TARP, PMEPA1, MT1G, OAS1,
CAV1, ARG2, FKBP11, G6PD, DNAJC12, GOLM1, CRISPLD2, PHB2, RPN2, TUBA4A, CCL4, CDIPT, SORD, CCL5, CALML5, PLEKHA5, GPRC5B, WDR13, IFIT2, SP110, TAX1BP3, NSG1, WARS1, RUNX3, OASL,
AMDHD2, NBL1, PBXIP1, LPCAT1, ACKR1, ALOX15B, SULT1C2, SST, TPD52, KRT7, SCUBE2, IRF9, KCNK3, MARCHF8, CXCL10, GALNT7, IFIH1, CADM1, SLC6A8, AP2M1, PDLIM1, QPRT, SLC1A1, MARF1, BIRC3,
ADIPOR2, CXCL13, STAT1, GUK1, TPI1, FABP4, OS9, FGG, SFTPB, RAC1, POLDIP2, ITGA3, VWF, COL7A1, CDA, SDC4, RBM47, TMEM100, TMEM255A, TNFRSF1A, ITGAV, MAP3K7CL, SLC25A16, IL1RN, MLPH,
RERE, RELB, RNF187, WDR45, TEAD4, BTN3A2, LPIN2, PLVAP, MTTP, BTN3A3, PDZD2, BRINP3, KRT17, DES, HOPX, MMP2, LYPD1, C1R, FGFR2, GPX3, C1S, SLC16A1, GBP1, TRIM14, ZFP36L1,
KAT2B, PARP12, SULT2A1, IL10RA, SI, RBPMS, HYOU1, LCP1, GPC4, APOBEC3A, USP18, GRN, UBR4, GABARAPL1, EEF1A2, APOC3, APOB, NF2, ZBED2, PLXNB2, CCL8, OAS2, TAGLN2, CLGN, ID1,
P2RY14, PEG10, COL4A6, VAMP3, XCL1, PSMB8, PDE4B, COL4A5, NRBF2, RSAD2, DHCR24, GNMT, EIF1AY, LDOC1, TYMP, CERS4, AADAC, C9, HSPA1A, GBP2, TCEAL2, TNIP2, TPP1, AQP9, TRAPPC3,
CPE, VPS45, IRF7, SLC4A4, SEC24C, GRWD1, MYBPC1, YTHDF1, HSPB8, VNN2, HERC6, FBXO7, CASP8, MXI1, FAM13A, FOXF2, TRIB3, GPNMB, SLC26A3, HPD, LBH, TRAFD1, TMC5, MVP, COPS7A

Decreased expression (250):
MAP7, HOXC6, MYB, PITX3, LSM5, NID2, CEMIP, MMP1, CEACAM5, CCN2, RCAN1, RGS4, KRT19, IPO13, ESRP1, CA12, CLEC11A, MMP12, ENC1, SCGB2A1, TCTA, AREG, B3GNT2, ADM, ZNF264,
ATP8B1, UGCG, RAB25, SH3YL1, CTSZ, PTK2B, S100A9, SCD5, EPCAM, LCN2, SPRY2, BEX1, KCTD12, AOC1, ZSCAN18, PTBP3, S100A8, RHOBTB3, SERPINA1, LAMP5, LXN, TSPAN5, TMEM176A, HSPB1, THBS2,
SATB2, ANGPT1, CXCL8, PFDN4, UBR5, RGS10, CKS2, CLDN3, ZNF652, TCN1, TFF3, BSPRY, AZIN1, ABHD2, CTR9, ADD3, TACSTD2, SPIN1, ANXA1, TBCA, SYNE3, DYNLL1, ASPA, TFPI2, TRIM29,
ASRGL1, PTPRN2, SDHD, PERP, TPPP3, TMPRSS4, DSG3, CD200, GBE1, FAR2, PCLAF, RARRES1, VAV3, TMEM176B, RSL24D1, HOXC10, CALML4, ADORA2B, TAGLN, KLK6, KCNK5, NOX1, DARS1, TENT5C, TXN,
FDX1, TOB1, HIP1, CAPN1, TSPAN1, NCOA3, SDC2, ZNF721, HEBP2, DACT1, GTPBP8, EXPH5, CERT1, COL3A1, ITGA6, SLC26A2, THBS1, CFAP20, P2RX5, NT5E, SPRR3, CEL, GALNT3, LYN, COL1A2,
IDH2, OPHN1, CTSD, FOXD1, ITM2A, MAN1A1, PLSCR4, ZNF665, ATP2C2, MAGEH1, CDH11, PER2, TMEM47, SMAGP, ASCL1, CST1, MUC1, FUBP1, BGN, ITGA2, TPD52L1, BCL11A, STX3, LMNB1, ACAT1,
SFRP4, PRRG1, PCYOX1, TPRKB, HSPA14, TBC1D9B, CNIH1, FAM171A1, CXCL12, HS2ST1, SLIRP, PDP1, ACYP1, GUCY2C, DUSP1, DLK1, TFCP2L1, ICA1, RBBP8, SLC27A2, SYNJ2, CYBA, KLF9, ALCAM, RNASE2,
GUSBP3, TPBG, CXCL3, ZNF331, UQCRB, MAPT, NREP, SYT1, B4GALT6, COBL, CLEC2B, HAS2, CTSG, DDHD2, RAB14, POLE2, RND3, SCAMP1, RIMBP2, CDC42EP3, COMMD8, APIP, ZNF329, DKK1, CSTA,
MAD2L1, METTL5, GNA14, RIDA, CCDC81, MBTPS1, RTN3, LRRC37A3, KHDRBS3, CCL14, ROCK1, MOK, CDKN1B, NDRG2, PELI1, FABP5, HS3ST1, CXCL1, ZNF124, BMP4, TSPYL5, SNRPD1, TBL1XR1, TMEM126B, IPO7,
RAPGEF5, PROM1, DKFZP586I1420, ATP5MG, SPA17, PHACTR2, ANKRD6, MTDH, GAS6, KLF10, HBD, FERMT1, GPHN, SMURF2, ZNF611, TRIM44, ARMCX1, GOLGA8H, UFL1, TYMS, MRPL23, ITGB3BP, LRP8, ABCD3, ABHD17B

Set: SLC22A12
solute carrier family 22 (organic anion/urate transporter), member 12. The protein encoded by this gene is a member of the organic anion transporter (OAT) family, and it acts as a urate transporter to regulate urate levels in blood. This protein is an integral membrane protein primarily found in epithelial cells of the proximal tubule of the kidney. An elevated level of serum urate, hyperuricemia, is associated with increased incidences of gout, and mutations in this gene cause renal hypouricemia type 1. Alternative splicing results in multiple transcript variants. [provided by RefSeq, Jan 2013] (NCBI Entrez Gene Database, 116085)
Link: https://ncbi.nlm.nih.gov/gene/116085
